Organism: Homo sapiens
Source: Enrichr library LINCS L1000 Chem Pert
Set type: genes differentially expressed after treatment with a drug or compound
Resource: https://clue.io/

Up-regulated or higher (108):
CLN5, ITGA8, SSBP2, ALMS1, NPM1, TCP10L3, DPY19L2P2, SLC35F6, CCND2, GNAS, GHR, GRK6, PID1, GALR2, FEZ2, ASS1, HNRNPL, TMEM230, PPP1R3D, ARID1A, HLA-DRA, FLAD1, PCM1, WASHC3, ANK1,
ENPP1, ACOT9, FAM234B, AOX1, IPO13, CALM1, ARRB2, ITGA2, DKK3, COPS8, PGM1, ALDH7A1, TDRD3, KNOP1, PSG1, MINDY1, BCL7B, ATP6V0E1, TAF7L, PTK2B, CDC25A, PROS1, ATXN2L, NSUN6, ATP5MJ,
OGDH, CDK10, DPT, GNAQ, COPS7B, ECEL1, GOLGA1, KIAA0319L, PPAT, BMP15, CRISP1, MAP3K4, CAMK2B, EPB41L1, CHERP, AKT1, BABAM2, APOE, RELB, DCTN5, MELK, DDR1, EMG1, PPP6R1, KRIT1,
ELK1, EHD4, CAMSAP1, CACNA1D, ITIH4, ADCY9, DR1, DNPH1, CNOT4, CSH1, CARMIL1, DKC1, GINS2, HSPH1, GK, C6orf120, BAP1, FSHB, IL16, CDC14B, C2CD2L, ANGPTL2, ST6GALNAC2, ECPAS, DAG1,
GOLGB1, ATP5PF, APMAP, APAF1, GATA3, CDKN2D, CCR1, MIF

Down-regulated or lower (152):
GLOD4, RNMT, GNAT1, SEC63, BRD3OS, PAK4, PKLR, PPAN, AARS1, GFAP, ACVR1, CREB1, BCR, PPP1CA, PDZK1, CDC14B, CD74, CD24, ALX3, HSPG2, BMP3, IL6, OGT, XYLB, TBC1D16,
MYOZ1, ARHGAP15, IGFALS, STAT5B, ATP2A3, AMACR, MMP2, BOP1, FOXG1, RNH1, APRT, BAD, PSMB1, YRDC, FAM53B, DUSP4, SYNRG, DNAJC4, HLA-DMA, DMAC2L, BBS10, EPRS1, NRF1, MVB12B, DNAJC6,
FAM131B, ATXN2, CD247, CHD7, CYP1A1, NRSN2, RFX5, CTLA4, ENOX2, CCZ1, NTRK2, CROCC, ALG12, PHC1, EIF4G1, TMEM94, ALMS1, TBL1Y, PTGDR, ADRB3, PRKAR1B, IDUA, MFSD1, TIMM17B, ATMIN,
PMM2, IGFBP1, HSD17B11, CD52, NUP133, RPA1, CCDC81, TCF12, CAMK2G, ATP13A1, NRTN, KNL1, CYB5B, OPLAH, LRCH1, BCL6, JPT2, CD84, PPP1R14B, CYLD, PSTPIP1, FN1, KDM4A, TUBB6, FHL1,
FBXO11, EID1, BRCA2, EIF5B, HAX1, APOBEC3G, NRCAM, GLRX5, HOXA6, PREPL, APOC4, NPHP4, REEP4, IFT81, USP14, ALOX5AP, RBM15B, ASGR1, BLCAP, HGF, CLN3, SH3BP5, GABPA, HESX1, C2CD2,
DICER1, PCLAF, MEP1A, NPAS2, NPEPL1, OXCT1, CDK6, DLEC1, ASGR2, IL12A, HPCAL4, CSPG5, GDI2, MYL9, CYTH2, RREB1, NALF2, GJB5, ATF4, SPICE1, APOD, IGF2R, ARL3, B4GALT1, ICAM3,
LINC01565, AASDHPPT

Set: CPC013 ASC 24H-vorinostat-10.0
